# CPC014 HA1E 6H-BRD-U43867373-10.0

Organism: Homo sapiens
Source: Enrichr library LINCS L1000 Chem Pert
Set type: genes differentially expressed after treatment with a drug or compound
Resource: https://clue.io/

Up-regulated or higher (92):
ABI2, ADRA1A, ADRA2B, AGPAT1, ALDH18A1, ANAPC5, ANKRD10, ANKRD36BP2, AP3S2, ARAP2, ARG2, ARID5B, ASTE1, ATP5MG, AURKA, BCL10, BFSP1, C5, CAPN10, CASC3, CBLL1, CCHCR1, CCND2, CD4, CDC14A,
CDC25A, CDC25B, CDH3, CDK16, CDKN1C, CEP135, COQ8A, CTF1, CWH43, CYB561, DCAF11, DERA, DLGAP2, DNAJC6, DSP, EHD2, ELK4, ENTPD4, FBXL12, FZD9, FZR1, HNRNPR, IFNAR1, IGHM, IGSF9B,
IL16, KCND3, KIF18A, KLF3-AS1, KLHL20, LMX1B, LOXL1, LSM14A, MAP2K2, MARS1, MEIS3P1, MLEC, MNAT1, MTMR7, NBR1, NCAPD2, NCR3, NFKBIB, NOTCH1, NPHP4, NR4A2, NTRK2, NUCB1, NUDT21, PPFIBP1,
PRDM10, PRDM16, PTGDR, PTK2B, PTMA, QKI, RTN3, SPATA6, SYK, TBC1D1, TNFAIP8, TP53BP1, TRIM13, VAPB, WASHC3, ZKSCAN4, ZNF451

Down-regulated or lower (99):
ABCE1, ACKR1, ACOT7, ACSBG1, ACSF2, ADCY2, ADM, AGL, AGPAT4, AKAP13, AKTIP, ALPL, AMACR, ANXA10, ANXA11, AOX1, APBB2, APC2, APOE, APPBP2, ARHGAP25, ARL4C, ARRB2, ASGR2, ASIC2,
ATG12, ATG4A, ATP2C1, ATP9A, BCAT1, BHLHE40, BIN1, BIRC7, BRCA2, C2, CACNB1, CALHM2, CARMIL1, CARTPT, CCDC33, CD47, CDC40, CDK8, CENPS, CEP131, CEP85, CHD7, CHN2, CNOT8, CPNE6,
CPS1-IT1, CREB1, CREM, CYP2A7, DCPS, DDR1, DDX11, DHX29, DNAL4, DOCK5, DPH2, DRAM1, EGOT, EHD3, EIF2B3, EIF4E2, EPHA3, ERG, F11R, FAM149B1, FAM153A, FEV, FGF5, FMO2, FRMD8,
GNAS, GNRHR, GRM1, H2BC8, HCN2, HDAC6, HLA-DMA, HLTF, HOMER2, HTRA1, IFI44L, IFNA14, INO80B, KAZN, LAMP5, LDB3, MISP, PPP2R3C, PRKAR1A, RPP38, SH3BP5, SMNDC1, TMED10, TRIB1
